Organism: Mus musculus
Source: Enrichr library RNAseq Automatic GEO Signatures Mouse
Set type: genes differentially expressed between conditions of a GEO RNA-seq study

Up-regulated or higher (250):
2510039O18Rik, Aatk, Abca1, Abr, Acot7, Adam22, Adamts5, Adcy1, Adcy7, Add2, Adgrb2, Adgrg1, Aebp1, Aff3, Aldh1a1, Aldh2, Ank, Ano8, Anxa6, Apbb1, Hap1, Aplp2, Appl2, Aqp4, Arg1,
Arhgef10l, Arhgef17, Arhgef19, Armcx4, Arrb1, Asap3, Atp13a2, Atp2b2, Atp6v1a, B3glct, Bcar1, Bcas1, Brsk2, Btbd17, Cabp2, Cacng4, Cadm2, Cadps, Camta1, Cartpt, Casp6, Casp9, Ccnl2, Cd209c, Cd81,
Cdh22, Cdh4, Cdhr1, Cdkn1c, Ces1d, Chd5, Chgb, Chml, Clock, Clstn1, Clstn2, Ctnnbip1, D430019H16Rik, D430041D05Rik, Ddi2, Def8, Efnb2, Egfr, Eif4g3, Elapor1, Elavl3, Eml1, Eno1, Erich3, Esrrb,
Etl4, F5, Fam13a, Fam171a2, Fam20c, Fam81a, Fbxo2, Fmn1, Fmnl2, Fnbp1l, Fras1, Frem2, Frmpd3, Rufy3, Gfra1, Ggt7, Gnrhr, Gpr27, Gprc5c, Grid1, Gsn, Gstm5, Gstp2, Hadh, Has3,
Hip1, Homer3, Hp1bp3, Hspa4l, Ina, Itpr3, Jak3, Kcnb2, Kcnq2, Kif19a, Kif1a, Kif1b, Kif5a, Kit, Klhl13, Klhl32, Krt8, Lmo7, Lpl, Lrp8, Lrrk2, Lrrn3, Ly6h, Maco1, Man1c1,
Map6, Mapk8ip1, Mapt, Max, Meis2, Mgat5b, Mmp15, Myh9, Myrf, Myt1l, Nalcn, Nceh1, Ndrg4, Nectin1, Nlgn1, Nlgn2, Nnat, Npnt, Nptx1, Nptx2, Nptxr, Npy1r, Nrbp2, Nsg1, Olfm2,
Opn3, Palm, Palmd, Pam, Pcdh10, Pcdha8, Pcdhga4, Pcsk2, Peg3, Phc2, Piezo2, Pik3r2, Pja1, Plcb1, Plch2, Plekhg5, Plk5, Pnma8b, Podxl, Pramel12, Prkaca, Prss23, Ptn, Ptpro, Pxdn,
Pygb, Rab11fip4, Rab36, Rab3a, Rapgef4, Rasgrf2, Rasl10b, Rcan3, Rere, Rimbp2, Rnf112, Rsrp1, Rtl5, Rtn1, Runx1t1, Ryr2, Sardh, Scg2, Scn3a, Sdc3, Selenon, Serpini1, Shank1, Shank2, Shisa6,
Sipa1l2, Slc12a5, Slc18a1, Slc29a3, Slc2a13, Slc35f3, Slc38a11, Slc43a2, Slc8a2, Smoc2, Snx30, Spock1, Spock3, Srebf1, Srgap1, Srgap3, St18, St6galnac6, St8sia1, Stox2, Syt13, Tacc2, Tbc1d9, Tbx15, Tecpr1,
Tesc, Tfrc, Th, Thbs1, Tmem165, Tmem255a, Tnr, Tnrc18, Tnrc6a, Tnrc6b, Trib2, Trim2, Ttr, Tubb3, Vat1l, Vps13d, Vwa2, Vwa5b2, Wdr6, Wif1, Wnt5b, Zcchc12, Zfp516, Zfp827, Zfp866

Down-regulated or lower (250):
Loricrin, Abcb6, Abcc1, Adam9, Adgrf5, Aen, Akap19, Alkbh2, Amotl1, Apex1, Arhgap19, Ascl1, Asns, Asrgl1, Atf4, Atic, Atp13a3, B3galnt2, Bard1, Bid, Btf3, Bzw2, C1qbp, Cad, Cars1,
Cdca5, Cdca8, Cebpg, Cep192, Chac1, Col18a1, Coq8a, Cped1, Cry1, Cst3, Cth, Cyb5r1, Daam1, Ddx21, Deptor, Derl3, Dnajc2, Dusp4, Eef1d, Eif1ax, Eif4ebp1, Entpd3, Epas1, Epop, Eprs1,
Erlin1, Ero1b, Ets2, Fancb, Fbl, Fkbp1a, Ftsj3, G6pc3, Rgs16, Glce, Gm10275, Gm15500, GM20390, Gm9794, Gng12, Gnl3l, Gpsm2, Gpx2, Gsdma, Heatr1, Hectd2, Hivep1, Hk2, Hs3st3b1, Hsd17b7,
Hspa9, Hspe1, Huwe1, Iars1, Ifitm3, Ifrd2, Ipo4, Itpr1, Ivns1abp, Jcad, Josd2, Jpt2, Kcnj1, Kdm5c, Krt19, Krtcap2, Lap3, Laptm4b, Ldha, Lig1, Lipg, Lonp1, Lox, Lrch2, Lrp3,
Ltv1, Maff, Map3k15, Map3k20, Map7d2, Mapk13, Mdn1, Meiosin, Mettl1, Mif, Mrpl38, Msl3, Mthfd2, Mxi1, N4bp2l1, Ncaph, Ndrg1, Negr1, Nek2, Nhp2, Nln, Nme2, Nol8, Nolc1, Npm1,
Npm3, Nsa2, Ntsr2, Nudcd1, Nupr1, Obsl1, Osgep, P2rx3, Pa2g4, Pabpc4, Pck2, Pcx, Pdha1, Peg10, Per1, Pfkp, Phf10, Phf19, Phf8, Piga, Pnpo, Ppa1, Ppfibp1, Ppp3cc, Pprc1,
Prc1, Prdx4, Prdx6, Prps2, Psat1, Pum3, Pus7, Pycr1, Rack1, Rad18, Ralgapa2, Rangrf, Rars1, Rbbp7, Rcc1, Rcl1, Reps2, Rhbdd1, Rnaset2b, Rorc, Rpl18, Rpl19, Rpl22l1, Rpl23a, Rpl26,
Rpl35rt, Rpl4, Rps14, Rps2-ps10, Rps20, Rps23, Rps23-ps1, Rps26, Rps27a, Rps5, Rps6ka3, Rps8, Rrm2, Rrp12, Sars1, Sat1, Scfd2, Sdad1, Selenow, Septin2, Sgpl1, Shmt1, Shmt2, Sinhcaf, Slc16a1,
Slc1a4, Slc1a5, Slc22a21, Slc25a39, Slc39a11, Slc3a2, Slc4a8, Slc7a1, Slc7a3, Slc7a5, Smc1a, Snrpn, Spata13, Sprr2a1, Sprr2a2, Stambpl1, Sting1, Stx16, Syce2, Syngr2, Taf4b, Tars1, Tenm2, Tex15, Tgfb3, Timm23,
Tmbim1, Tmem97, Top1mt, Top2a, Trib3, Tsr2, Tubb6, Txlng, Txndc12, Txndc5, Ube2c, Ung, Upp1, Usp2, Utp14a, Utp20, Vars1, Vegfa, Vil1, Vopp1, Rad51, Yars1, Ybx1, Ybx3

Gene set: Rpmax Max Restoration Lentiviral GSE138954 1
Study: GSE138954
